Organism: Homo sapiens
Source: Harmonizome dataset CMAP Signatures of Differentially Expressed Genes for Small Molecules
Set type: small molecule perturbation
Association: gene-small molecule associations by differential expression of gene following small molecule perturbation
Measurement: gene expression by microarray

Increased expression (99):
- IFITM1 (interferon induced transmembrane protein 1)
- FRMD4A (FERM domain containing 4A)
- TTLL4 (tubulin tyrosine ligase like 4)
- MEF2D (myocyte enhancer factor 2D)
- HOMER3 (homer scaffold protein 3)
- SH3TC2 (SH3 domain and tetratricopeptide repeats 2)
- MPPE1 (metallophosphoesterase 1)
- ATXN7L1 (ataxin 7 like 1)
- TLR1 (toll like receptor 1)
- SLC66A1 (solute carrier family 66 member 1)
- KDELR3 (KDEL endoplasmic reticulum protein retention receptor 3)
- DAPK2 (death associated protein kinase 2)
- CLSTN3 (calsyntenin 3)
- NTRK2 (neurotrophic receptor tyrosine kinase 2)
- ECM2 (extracellular matrix protein 2)
- DNAJB5 (DnaJ heat shock protein family (Hsp40) member B5)
- HSF2BP (heat shock transcription factor 2 binding protein)
- SMARCA1 (SNF2 related chromatin remodeling ATPase 1)
- PDE10A (phosphodiesterase 10A)
- MARK1 (microtubule affinity regulating kinase 1)
- TBXA2R (thromboxane A2 receptor)
- PPP1R14D (protein phosphatase 1 regulatory inhibitor subunit 14D)
- GPR17 (G protein-coupled receptor 17)
- ZNF639 (zinc finger protein 639)
- FRK (fyn related Src family tyrosine kinase)
- WSB1 (WD repeat and SOCS box containing 1)
- ATG10 (autophagy related 10)
- SULT1E1 (sulfotransferase family 1E member 1)
- UTP18 (UTP18 small subunit processome component)
- DSC2 (desmocollin 2)
- RUNX1T1 (RUNX1 partner transcriptional co-repressor 1)
- ZMYM5 (zinc finger MYM-type containing 5)
- OAZ3 (ornithine decarboxylase antizyme 3)
- GNAQ (G protein subunit alpha q)
- DPT (dermatopontin)
- VWA5A (von Willebrand factor A domain containing 5A)
- TFAP2C (transcription factor AP-2 gamma)
- ADAM28 (ADAM metallopeptidase domain 28)
- MTAP (methylthioadenosine phosphorylase)
- IL11 (interleukin 11)
- OR2J2 (olfactory receptor family 2 subfamily J member 2)
- SHMT1 (serine hydroxymethyltransferase 1)
- RANBP1 (RAN binding protein 1)
- ZMIZ2 (zinc finger MIZ-type containing 2)
- CD34 (CD34 molecule)
- TNIK (TRAF2 and NCK interacting kinase)
- GBP2 (guanylate binding protein 2)
- GLUL (glutamate-ammonia ligase)
- MORN1 (MORN repeat containing 1)
- PDE2A (phosphodiesterase 2A)
- ERC2 (ELKS/RAB6-interacting/CAST family member 2)
- SRSF1 (serine and arginine rich splicing factor 1)
- MBTPS2 (membrane bound transcription factor peptidase, site 2)
- DRC9 (dynein regulatory complex subunit 9)
- DHRS9 (dehydrogenase/reductase 9)
- MUC8 (mucin 8)
- SLC17A7 (solute carrier family 17 member 7)
- FLT1 (fms related receptor tyrosine kinase 1)
- ZNF589 (zinc finger protein 589)
- CEACAM6 (CEA cell adhesion molecule 6)
- ICOSLG (inducible T cell costimulator ligand)
- ZBTB20 (zinc finger and BTB domain containing 20)
- MLLT10 (MLLT10 histone lysine methyltransferase DOT1L cofactor)
- DNAJB9 (DnaJ heat shock protein family (Hsp40) member B9)
- MAGEA5P (MAGE family member A5, pseudogene)
- EDIL3 (EGF like and discoidin domains 3)
- COL21A1 (collagen type XXI alpha 1 chain)
- IGFBP1 (insulin like growth factor binding protein 1)
- JHY (junctional cadherin complex regulator)
- TRA2A (transformer 2 alpha homolog)
- PTPRR (protein tyrosine phosphatase receptor type R)
- ASF1A (anti-silencing function 1A histone chaperone)
- STC1 (stanniocalcin 1)
- COQ7 (coenzyme Q7, hydroxylase)
- NR4A2 (nuclear receptor subfamily 4 group A member 2)
- SHROOM2 (shroom family member 2)
- RGS4 (regulator of G protein signaling 4)
- MR1 (major histocompatibility complex, class I-related)
- NAAA (N-acylethanolamine acid amidase)
- CXCL6 (C-X-C motif chemokine ligand 6)
- RASL11B (RAS like family 11 member B)
- OXCT2 (3-oxoacid CoA-transferase 2)
- TNFAIP3 (TNF alpha induced protein 3)
- YTHDC2 (YTH N6-methyladenosine RNA binding protein C2)
- IL18R1 (interleukin 18 receptor 1)
- CLUHP3 (CLUH pseudogene 3)
- ADA (adenosine deaminase)
- GNG7 (G protein subunit gamma 7)
- PALMD (palmdelphin)
- CASP4 (caspase 4)
- DIO2 (iodothyronine deiodinase 2)
- THBD (thrombomodulin)
- EGFR (epidermal growth factor receptor)
- PTPRN2 (protein tyrosine phosphatase receptor type N2)
- GPR15 (G protein-coupled receptor 15)
- BTBD8 (BTB domain containing 8)
- NF1 (neurofibromin 1)
- APC (APC regulator of Wnt signaling pathway)
- ANKLE2 (ankyrin repeat and LEM domain containing 2)

Decreased expression (98):
TRMT9B CCNT1 SLC9A3 NAG18 GLS2 CBLIF PLBD1 FAM110B IL1RAPL2 ENTPD5 FOXA1 KRT20 ADAM2 PDE8B IBA57 SULT1B1 TINAGL1 KANSL3 H2AC17 KLF13 TMEM212 KCNN4 DSPP RNF39 RAPSN
EBF2 ANKRD2 LY6E PIK3R2 LY6D IFIT3 FKBP5 MGP TLN1 CINP GALK1 SOX21 CCDC198 CLDN1 EPPK1 SLC9A2 ARHGEF26 ODF2 FLJ21369 MYH15 JMJD4 FAM53B H2BC15 KIAA0319L PRB3
B3GNT3 SSBP3 SNPH FUZ ALG12 CLTCL1 MYOZ3 LRP3 TBKBP1 MFGE8 CASS4 MTA2 GTF3C5 CLCN2 NRGN LIME1 MRPL41 PDE12 AGMAT H2AC13 PAIP2B ELP6 PDE6C ALPK1 IFT140
CCDC106 CNN1 KLHL36 ONECUT2 CASP5 ABCB8 ACE H2AC15 MTSS2 GTF2A1 DRC4 H2AC14 PCDH12 GSTA3 RASSF8 DDN TNFSF4 RSPH14 PAX9 PADI1 OR2F1 LPAR4 GRM4

Set: idoxuridine-4200
